# TL-HRAS-27

Organism: Homo sapiens
Source: Enrichr library LINCS L1000 Chem Pert Consensus Sigs
Set type: genes differentially expressed after treatment with a drug or compound
Resource: https://maayanlab.cloud/sigcom-lincs/#/Download

Up-regulated or higher (247):
ACACA, ACAD8, ACKR1, ADAM22, ADCY1, ADD2, ADGRA3, ADGRG2, ADO, ALDH1A3, ALDH5A1, ALOX5AP, ANKRD10, ANP32E, ANXA11, APLP2, ASS1, ATP5PD, B4GALT6, BANK1, BHLHE41, BPI, BPIFA1, C1R, C1S,
C3, CADPS2, CALCA, CCDC81, CCN5, CD177, CD200, CD320, CDH10, CEACAM7, CEMIP, CHD7, CHI3L1, CHL1, CHMP4A, CHST11, CHST15, CLDN10, CLU, COBL, COCH, COL6A1, COL9A3, CRABP2, CST7,
CTSZ, CXCL1, CXCL6, CYBB, CYP1B1, CYTL1, DEFA4, DHCR24, DLD, DLG5, DNM1L, DNMT3B, DNTT, DTL, DTX4, E2F2, EDEM1, ELANE, ELOVL5, ENTPD4, EPB41L1, FAM86B1, FASN, FOXO1, FTO,
FUT8, G0S2, GABBR1, GAL, GPATCH8, GPD1L, GPI, GPRC5C, GREB1, GRIA2, GRINA, GSPT2, GSTT1, GYG2, HBB, HBD, HLA-DQA1, HMGB3, HMOX1, HNRNPA2B1, HSD11B1, HSPA1A, HSPA8, HSPA9, HSPB8,
IARS2, IFITM2, IFITM3, IGFBP4, IGFBP6, IGLL1, IL32, INSIG1, IRAK1, JAK1, JCHAIN, JPT1, KCNK12, KDM3B, KHDRBS3, KLK10, KLK11, KRT13, KRT14, KRT15, KRT18, KRT23, LARP1, LCN2, LEF1,
LGALS3, LGALS3BP, LTF, MAMLD1, MAP2K5, MCAM, MCF2L, MPO, MRPS7, MSLN, MSMB, MTIF2, MTMR4, MUC16, MYO5C, NACC2, NBEA, NBL1, NEFH, NEFM, NEIL1, NELL2, NES, NHERF1, NLGN4X,
NR2F6, NRXN2, NRXN3, NSF, NT5DC2, NUP85, OLFM1, PAEP, PARP2, PAXIP1, PCGF2, PCNA, PCOLCE, PDE4A, PDHA1, PDZD8, PDZK1, PDZK1IP1, PIGB, PIGZ, PJA1, PLAGL2, PLIN2, POLG2, POU2AF1,
PPL, PPP1R16B, PRDX2, PRKDC, PTGIS, PTPRE, PUF60, RABEP2, RARRES2, RCN1, RDH11, RELN, RNF44, RUBCNL, S100A11, S100A12, S100A8, S100A9, SATB2, SCD, SCNN1A, SEL1L3, SEMA5A, SERPINE2, SETBP1,
SFRP4, SLC16A5, SLC30A1, SLC35E2B, SLC38A10, SLC4A1, SLPI, SMARCE1, SNAP25, SNX1, SNX7, SORD, SPON1, SPR, SPRY2, SQSTM1, ST6GAL1, STEAP3, STS, SUPV3L1, SYBU, TARBP1, TBC1D16, TCL1A, TENM1,
TFPI2, TIMP1, TLE2, TRAPPC2, TRIB2, TRRAP, TUBA4A, UBB, VAMP1, VCL, VPREB1, VPREB3, VWF, WFDC2, XBP1, XK, XPO7, YWHAH, ZDHHC13, ZMYND8, ZNF146, ZNF423

Down-regulated or lower (244):
AAMDC, ABCG1, ACTA1, ACYP2, ADGRG6, ADH1B, AKR1C3, ALCAM, AMIGO2, ANKRD46, ANXA10, AP1S2, ARMCX6, ASPN, ATP2B1, ATP5MC2, ATP8B1, BAD, BCAS1, BCHE, BEX3, BST2, C1QTNF3, C4BPB, CA2,
CADM1, CCDC28A, CCDC92, CCL8, CCNB1, CD164, CD300A, CD302, CD55, CDC25B, CDK17, CKS2, CLEC2B, COL4A5, COLEC12, COQ8A, CORO1C, CPVL, CREB3L2, CREM, CRK, CXADR, CXCL10, CXCL11, CXCL9,
CYBRD1, DAP, DAPK1, DDX60, DES, DKK1, DKK3, DMBT1, DNAJA3, DOCK4, DPH5, DUSP1, ECI2, EDN1, EFNA1, EMP1, ENPP1, EVI2A, F2R, F2RL1, F3, FAM162A, FBN1, FBN2, FDX1,
FGF13, FILIP1L, FKBP14, FOXD1, FST, GALNT6, GATA3, GBP1, GCH1, GKN1, GNAI1, GPC3, GPR37, GSN, GSTA1, GSTM3, GUCY1A1, HAMP, HERC5, HERC6, HEY1, HMG20B, HNMT, HOPX, HPGD,
HPGDS, HSPA14, HTRA1, ID1, IDO1, IFI35, IFI44, IFI44L, IFI6, IFIH1, IFIT1, IFIT2, IFIT3, IGF2BP3, INPP4B, IQGAP2, IRS1, ISG15, ITM2C, KIF5B, KLF4, KLHL41, KMO, LAMP3, LHFPL2,
LIMS1, LIPG, LMO4, LOX, LRRC1, LRRC17, LYRM4, MAFF, MB, MBP, MLF1, MORC4, MS4A4A, MS4A6A, MT1E, MT1F, MT1G, MT1H, MX1, MX2, MYBPC1, MYL1, MYL2, MYOT, NAIP,
NDUFB7, NEK7, NR3C1, NRGN, NSA2, NUPR1, OAS1, OAS2, OAS3, OASL, OSBPL8, PAPSS2, PDCD6, PDE4DIP, PDGFC, PDLIM3, PDP1, PEG10, PEG3, PFDN5, PLCB1, PLCB3, PLEKHA1, PMP22, POLR1C,
POSTN, PTGER4, PTGS2, PWP1, PXMP2, RAB21, RAMP1, RDX, RER1, RGS10, RNASE1, RNASE6, RNF130, ROBO1, RPL36, RPS6KA5, RSAD2, S100A14, SAMD9, SCML1, SDC1, SDC2, SDS, SERP1, SERPINB5,
SGCE, SH3BGRL, SKAP2, SLC2A10, SLC38A2, SLN, SMARCA2, SNX3, SOX11, SPARCL1, SPINK4, TAGLN2, TBC1D2B, TBX3, TCEAL9, TENT5A, TFEC, TFF2, TFPI, TIMP3, TIPARP, TKTL1, TLR4, TMEM50B, TMSB15A,
TNFSF10, TNFSF4, TNIK, TNNC1, TNNT1, TOX3, TPD52L1, TSC22D2, TSPAN8, TTN, TUBA1A, TUFT1, USP18, WDR41, XAF1, YIPF5, ZEB1, ZNF32, ZNF91
